# Irinotecan (hydrochloride)_NCI-H460

Organism: Homo sapiens
Source: Harmonizome dataset Tahoe Therapeutics Tahoe 100M Perturbation Atlas
Set type: drug perturbation
Association: gene-drug perturbation associations by differential expression of gene following drug perturbation
Measurement: gene expression by RNA-seq

Irinotecan (hydrochloride) perturbation in NCI-H460 cell line (Tahoe Therapeutics)

Increased expression (100):
IGFBP3 OGA ZC3HAV1 EIF1 CREB5 P4HB PGK1 MDM2 GPRC5A HLA-A RASSF8 HLA-B BZW1 SRRM2 ESYT2 GBE1 TRIO NCOR2 FAM13A SPAG9 AGAP1 KMT2C DNER BNIP3 HSPA8
RABGEF1 MCL1 LRRFIP1 CTBP2 NHS ANKRD11 GRB10 EPB41L3 PDIA3 ACTG1 SMOC1 KMT2E WSB1 POLR2A PDIA6 ERO1A TBXT ATP1B3 HSP90B1 HNRNPA1 GNPDA1 MGAT5 COPA PDGFA TPM3
PAG1 TENT5A FLNB PRRC2C ITGA5 BIRC6 B2M HELZ NUP58 AKAP13 PTEN DGKD RBPJ TNFAIP3 CTIF COL4A6 SAMD4A SETD5 RUNX1 HERC4 RNF145 EIF4B MAP4K4 GFPT1 ADAMTS6
NFE2L1 NR4A1 PCBP2 FLNA GARS1 OASL PPFIA4 PABPC1 LAMA5 EFNA5 EZR MEF2D ZNF292 PLEKHA5 ZNF638 NGLY1 PDE3A DDIT4 KDM6A GOLGA4 MIDEAS LOC112694756 ATF3 WARS1 RPL13A

Decreased expression (100):
CD55, CYP1B1, CDH11, ASPH, GDA, TXNRD1, TFPI2, COL5A2, PDLIM5, KYNU, NRCAM, COL8A1, CXCL8, RPLP1, RPS2, SLC7A2, HSPA5, HSP90AA1, RPS24, PSD3, GRAMD1B, NEK7, SLC7A11, FTL, NCOA7,
TNPO1, SMYD3, DPP10, PDE10A, CTSC, NPM1, GAPDH, SLC39A8, VIM, CALM2, MYOF, PHLDB2, HSP90AB1, NAMPT, PTGR1, MT2A, OSMR, PITPNC1, IFIT3, IPO7, VCL, LDHA, NT5C2, COL4A5, PRDX1,
RPLP0, TUSC3, SH3KBP1, CLTC, SRGAP1, RPL36A, CENPF, BCAR3, SORBS2, LAMC1, RPL12, DNAH14, ZSWIM6, RPL26, RGS2, ANTXR1, TFPI, SRGN, RAB10, P3H2, PNRC1, SLC25A5, RPL7, PDE4D, IMMP2L,
SPOCK1, MKI67, NQO1, ASPM, CFLAR, CUL4B, CADM2, RPL38, RAB3B, PTGES3, MAN2A1, PRKN, RPL6, PLCB4, NTN4, DPYD, TOP2A, PCBP3, PLCB1, SLC20A1, ENAH, NFE2L2, ITGA2, RPL31, EXT1
